Organism: Homo sapiens
Source: Harmonizome dataset Tahoe Therapeutics Tahoe 100M Perturbation Atlas
Set type: drug perturbation
Association: gene-drug perturbation associations by differential expression of gene following drug perturbation
Measurement: gene expression by RNA-seq

Increased expression (100):
IGFBP3, FTH1, FLNB, BNIP3L, EFNA5, POTEF, MCL1, NDRG1, MBOAT2, HSPA8, APLP2, TGM2, ZSWIM6, ITGA2, ATP2B4, TPM3, PLEC, MSN, ERRFI1, PPARD, EEF1A1, ASAP1, BMP6, MAP4K4, GBE1,
ABTB3, CDCP1, SRRM2, DIAPH1, EGFR, PICALM, UBA6, UBC, SMAD3, MYH9, DOCK5, HIVEP2, BHLHE40, ITPR3, DSPP, VEGFA, ATP2B1, UPP1, ARHGAP42, MPRIP, FMNL2, ATP13A3, PSD3, RUNX1, APBB2,
MMP1, CORO1C, SEMA3B, CLMP, PHLDA1, TRRAP, ASAP2, ARHGEF12, EEF2, NCOR2, TMCC3, PPFIBP1, SACK1A, TANC2, OGT, CAPRIN2, THSD4, PIP4K2A, GRB10, MACF1, BCL9L, RHOA, TXNIP, EPB41L2, PCSK5,
PCDH1, PELI1, NR3C1, MARCHF3, SLC2A1, ZMIZ1, ESYT2, GLS2, MBNL1, CCNY, EIF4B, RNPS1, AKAP13, KDM7A, HERC4, COPA, FLNA, RAPH1, ITPRID2, PTK2B, SAMD4A, CEACAM1, RCOR1, ARHGEF2, SGMS2

Decreased expression (100):
LAMB3, TMSB10, TPT1, ARPC1B, PTMA, RABGEF1, S100A10, LMO7, GAPDH, CD55, VIM, ARL6IP1, RPL35A, TAX1BP1, FTL, F3, HMGA1, B2M, SQSTM1, S100A6, RPL34, SMURF1, RPS24, PLAUR, CD2AP,
ACTG1, ERO1A, LAMA4, RPLP1, RPS8, S100A4, YWHAZ, RPL31, RPL37A, ANXA2, ARPC1A, GCC2, CALM2, MYL12B, RBM39, GNAS, RPL8, IER3, RPL26, EIF1, TRA2A, RPLP2, PERP, TMBIM1, DHRS9,
RPS21, VCL, WSB1, RAB1A, RPS27A, SDC4, RPS13, KLF6, RPL30, RRBP1, GOLGA4, EPS8, TAF1D, SERPINE2, ASPH, EPCAM, RPL11, NAMPT, MYL12A, EIF5B, HNRNPA2B1, YWHAB, KDM3A, RPS25, NFE2L2,
RPS6, HSPH1, RPL37, TM4SF1, HSP90AA1, BZW1, RAD21, RPS3, CNOT2, RPS23, RPL12, RPL9, RPS29, EMP1, GPRC5A, TXNRD1, PTPRR, LY6E, KDM5B, FUS, ATG12, MORF4L2, AP3B1, SLC38A2, TOP1

Set: Balsalazide (sodium hydrate)_AsPC-1
Balsalazide (sodium hydrate) perturbation in AsPC-1 cell line (Tahoe Therapeutics)
